# CPC012 ASC 24H-1483-0018-10.0

Organism: Homo sapiens
Source: Enrichr library LINCS L1000 Chem Pert
Set type: genes differentially expressed after treatment with a drug or compound
Resource: https://clue.io/

Up-regulated or higher (35):
ABCA5, ABHD2, ADCK2, ADK, ADRB3, APC2, CANX, CAPRIN2, CCL5, CD69, CHMP3, CHMP6, CLCA2, DDX18, DHRS2, DIP2A, DNAI2, DPYD, DTNB, ECPAS, EHMT1, EIF2B3, FLNA, GNAT1, GNL2,
HHEX, KIAA0319L, MRPL12, NOX1, NPAS2, NRF1, PRDX6, PSMC6, SH3BP5, TCP1

Down-regulated or lower (52):
AKAP13, ALDH9A1, ALDOA, BCR, BEX4, CBLB, CCDC91, CD58, CD8B, CDK10, CLEC1B, CLOCK, CNOT3, CNOT8, COPZ1, CYTH1, DBH, DDR2, DDX31, DICER1, EPS8, GABBR2, GAD2, HNRNPA3, IFI44L,
IL22RA1, ITGB3, KAT7, KHDRBS3, KRT31, LAMP2, LILRB3, MAP2K2, MEIS3P1, MT1G, MTMR7, NBR1, NCR3, NPBWR2, NR2F6, PMP22, PMPCA, PNLIPRP2, PPFIBP2, PPIA, PRY, PSMA7, PTPN22, RARB, RFC2,
ST3GAL6, XK
